# LRRC8B

Organism: Homo sapiens
Source: CM4AI KOLF21J CRISPRi Gene Perturbation Atlas, Harmonizome

Up-regulated genes (263):
AADACL3, AANAT, ACACA, ACE2, ACER1, ACIN1, ACKR5, ADCY4, ADD2, ADGRE3, ADGRG7, AKNAD1, AKR7A3, ANGPTL3, APBB1IP, AQP6, ARHGAP15, ASB12, ASB2, ASB9, ASTL, ATG14, ATP1A4, ATP5ME, B3GALT2,
BAIAP3, BCL2L15, BGN, BHLHA9, BHLHE41, BMP5, BNIP3, BPNT1, BRD3, BSPH1, C10orf90, C22orf31, C2CD4D, C2orf80, C6, C7orf33, C9orf50, CAMSAP1, CAP2, CBY2, CCDC78, CCN6, CCNP, CD300A, CD36,
CD52, CD99, CDK9, CELF6, CFAP299, CIMAP1B, CIMIP7, CLEC7A, COL17A1, CRHBP, CRTAM, CRYGN, CSRP3, CYP2D6, DENND4B, DHRS1, DIPK2B, DLX3, DMP1, DNAH1, DNAJC22, EIF4E1B, EMC8, ERVV-2, ESAM,
F2, FAM216B, FAM229A, FAM240C, FGF7, FGR, FLACC1, FOXD1, FOXR1, FTH1, GAB3, GALR3, GATA1, GGA1, GLIPR1L2, GNGT2, GP1BA, GPD1, GPR179, GPR22, GPR37L1, GPR78, GPR83, GRHL3, GUCY2D,
GYS2, HCRT, HHEX, HHLA2, HLF, HMGCLL1, HPD, HTR6, IKBKE, IL17REL, IL5RA, ILF3, IRAK1BP1, IRF1, IRX4, ITGB7, ITK, KCNH3, KIF3A, KLHL1, KLHL31, KRT86, LCN10, LCT, LGSN,
LIN28A, LOX, LTK, MAB21L4, MAP4K4, MPPED2, MRLN, MRPL38, MRPS22, MSANTD2, MSL1, MSMB, MST1, MSX2, MUC5B, NAV1, NDP, NEU1, NFAM1, NGB, NHLH1, NMU, NOBOX, NOTCH2NLB, NR1D2,
NT5C1A, ODAD1, OR1D2, OR2A7, OR8D4, OR9H1, OTP, P2RX6, PAGE4, PCDHGA2, PFDN2, PFDN4, PFN4, PHACTR3, PIGH, PIK3R6, PIWIL1, PLEKHG5, PLEKHM3, PMCH, PODXL2, POF1B, POU4F2, PPL, PRAM1,
PRDM12, PRSS21, PSMA5, PSMD11, PTGDR, PTGFR, PTK6, PTP4A1, PTPRB, PUS7, PWWP2A, RAB3IL1, RASA4, RASD1, RBM14, RBP5, RC3H1, RDH16, RECQL5, REN, RFC1, RGS11, RHCE, RHOJ, RILPL1,
RIN1, ROPN1L, RPUSD2, RSAD2, SCD, SEPTIN3, SERPINB11, SERPINB8, SETSIP, SHCBP1L, SHISA3, SIRPB1, SLA, SLC17A6, SLC22A13, SLC32A1, SLC46A2, SOST, SOWAHD, SOX18, SP6, SPAG4, SPDEF, SPIC, SPINK4,
SPINT3, SQLE, SSC5D, SST, STAB1, STIMATE, SV2C, TAS2R19, TBX15, THPO, THSD8, TKTL1, TM4SF19, TMEM154, TMEM184A, TMEM215, TMEM59L, TMEM89, TMPRSS4, TMPRSS5, TP63, TRIM7, TRIR, TRPC7, TTC24,
UBE2U, UNC50, UQCC5, VMAC, VTCN1, VWA1, WFDC13, ZBP1, ZFP92, ZNF233, ZNF397, ZNF444, ZNF575
